# Ivacaftor

Organism: Homo sapiens
Source: Harmonizome dataset DeepCoverMOA Drug Mechanisms of Action
Set type: drug perturbation
Association: gene-small molecule associations by differential expression of gene following small molecule perturbation
Measurement: protein expression by mass spectrometry

High expression (99):
- COL14A1 (collagen type XIV alpha 1 chain)
- CHRD (chordin)
- PRG4 (proteoglycan 4)
- PPP1R15A (protein phosphatase 1 regulatory subunit 15A)
- VTN (vitronectin)
- CCDC158 (coiled-coil domain containing 158)
- C1QTNF3 (C1q and TNF related 3)
- HBA1 (hemoglobin subunit alpha 1)
- HAL (histidine ammonia-lyase)
- C4BPA (complement component 4 binding protein alpha)
- NRP1 (neuropilin 1)
- POFUT3 (protein O-fucosyltransferase 3)
- F2 (coagulation factor II, thrombin)
- MCL1 (MCL1 apoptosis regulator, BCL2 family member)
- GRK5 (G protein-coupled receptor kinase 5)
- IGFBP5 (insulin like growth factor binding protein 5)
- F5 (coagulation factor V)
- ELOVL6 (ELOVL fatty acid elongase 6)
- HMOX1 (heme oxygenase 1)
- H1-0 (H1.0 linker histone)
- THBS1 (thrombospondin 1)
- RNASE4 (ribonuclease A family member 4)
- PCDHGA10 (protocadherin gamma subfamily A, 10)
- MARCKS (myristoylated alanine rich protein kinase C substrate)
- TMUB1 (transmembrane and ubiquitin like domain containing 1)
- KMT2E (lysine methyltransferase 2E (inactive))
- WWC2 (WW and C2 domain containing 2)
- FOSB (FosB proto-oncogene, AP-1 transcription factor subunit)
- CCN2 (cellular communication network factor 2)
- MARCKSL1 (MARCKS like 1)
- TNFRSF12A (TNF receptor superfamily member 12A)
- RWDD2A (RWD domain containing 2A)
- BTBD3 (BTB domain containing 3)
- HGFAC (HGF activator)
- KDM4D (lysine demethylase 4D)
- CASP10 (caspase 10)
- APOE (apolipoprotein E)
- CD82 (CD82 molecule)
- NLRC3 (NLR family CARD domain containing 3)
- C18orf32 (chromosome 18 open reading frame 32)
- KDELR1 (KDEL endoplasmic reticulum protein retention receptor 1)
- PLEK (pleckstrin)
- UPP1 (uridine phosphorylase 1)
- PRELID3B (PRELI domain containing 3B)
- LTAP1 (lipid transport auxiliary protein 1)
- TIMP3 (TIMP metallopeptidase inhibitor 3)
- LAMC2 (laminin subunit gamma 2)
- L1RE1
- SLC35B1 (solute carrier family 35 member B1)
- QSOX1 (quiescin sulfhydryl oxidase 1)
- DAP (death associated protein)
- HSPA8 (heat shock protein family A (Hsp70) member 8)
- LMLN (leishmanolysin like peptidase)
- FHL1 (four and a half LIM domains 1)
- ZNF35 (zinc finger protein 35)
- NIBAN1 (niban apoptosis regulator 1)
- CCSER2 (coiled-coil serine rich protein 2)
- TICRR (TOPBP1 interacting checkpoint and replication regulator)
- ENTR1 (endosome associated trafficking regulator 1)
- MIEF2 (mitochondrial elongation factor 2)
- SEC11C (SEC11 homolog C, signal peptidase complex subunit)
- IGFBP3 (insulin like growth factor binding protein 3)
- ITGB1 (integrin subunit beta 1)
- DHRSX (dehydrogenase/reductase X-linked)
- ENSA (endosulfine alpha)
- TRAM2 (translocation associated membrane protein 2)
- RAPGEF5 (Rap guanine nucleotide exchange factor 5)
- AMACR (alpha-methylacyl-CoA racemase)
- SERPINE2 (serpin family E member 2)
- CPA4 (carboxypeptidase A4)
- TANC2 (tetratricopeptide repeat, ankyrin repeat and coiled-coil containing 2)
- UNC13C (unc-13 homolog C)
- GPATCH2L (G-patch domain containing 2 like)
- ABHD3 (abhydrolase domain containing 3, phospholipase)
- ZNF224 (zinc finger protein 224)
- CST6 (cystatin E/M)
- CD58 (CD58 molecule)
- LAMB3 (laminin subunit beta 3)
- COL6A3 (collagen type VI alpha 3 chain)
- CCDC57 (coiled-coil domain containing 57)
- RNF166 (ring finger protein 166)
- CPN1 (carboxypeptidase N subunit 1)
- FBXO33 (F-box protein 33)
- MBP (myelin basic protein)
- SERPINB8 (serpin family B member 8)
- BRD9 (bromodomain containing 9)
- SDHAF4 (succinate dehydrogenase complex assembly factor 4)
- RPL37 (ribosomal protein L37)
- C1orf52 (chromosome 1 open reading frame 52)
- FANCM (FA complementation group M)
- TNFRSF1A (TNF receptor superfamily member 1A)
- RBX1 (ring-box 1)
- SPTBN5 (spectrin beta, non-erythrocytic 5)
- EID2 (EP300 interacting inhibitor of differentiation 2)
- MAP3K12 (mitogen-activated protein kinase kinase kinase 12)
- PPP1R11 (protein phosphatase 1 regulatory inhibitor subunit 11)
- CDC42EP2 (CDC42 effector protein 2)
- BLOC1S5 (biogenesis of lysosomal organelles complex 1 subunit 5)
- SEZ6L2 (seizure related 6 homolog like 2)

Low expression (99):
- DNAJC22 (DnaJ heat shock protein family (Hsp40) member C22)
- LMOD1 (leiomodin 1)
- STARD4 (StAR related lipid transfer domain containing 4)
- PYGM (glycogen phosphorylase, muscle associated)
- ACTN4 (actinin alpha 4)
- ZNF354B (zinc finger protein 354B)
- ST6GALNAC4 (ST6 N-acetylgalactosaminide alpha-2,6-sialyltransferase 4)
- GUCD1 (guanylyl cyclase domain containing 1)
- HSP90AB4P (heat shock protein 90 alpha family class B member 4, pseudogene)
- PPP2R2D (protein phosphatase 2 regulatory subunit Bdelta)
- FDFT1 (farnesyl-diphosphate farnesyltransferase 1)
- ANKRD39 (ankyrin repeat domain 39)
- ASTE1 (asteroid structure-specific endonuclease 1)
- COQ6 (coenzyme Q6, monooxygenase)
- NFYB (nuclear transcription factor Y subunit beta)
- S100A2 (S100 calcium binding protein A2)
- ARMC7 (armadillo repeat containing 7)
- NDUFB8 (NADH:ubiquinone oxidoreductase subunit B8)
- SLC10A4 (solute carrier family 10 member 4)
- TIMM10B (translocase of inner mitochondrial membrane 10B)
- ANGPTL4 (angiopoietin like 4)
- TMEM135 (transmembrane protein 135)
- SDR16C5 (short chain dehydrogenase/reductase family 16C member 5)
- ECHDC3 (enoyl-CoA hydratase domain containing 3)
- TMEM175 (transmembrane protein 175)
- CIAO2B (cytosolic iron-sulfur assembly component 2B)
- ARHGEF35 (Rho guanine nucleotide exchange factor 35)
- HEMK2 (HemK methyltransferase 2, ETF1 glutamine and histone H4 lysine)
- ZC3H14 (zinc finger CCCH-type containing 14)
- SMAD1 (SMAD family member 1)
- B2M (beta-2-microglobulin)
- COQ2 (coenzyme Q2, polyprenyltransferase)
- COMMD9 (COMM domain containing 9)
- MYL3 (myosin light chain 3)
- CCDC66 (coiled-coil domain containing 66)
- IDI1 (isopentenyl-diphosphate delta isomerase 1)
- ZKSCAN3 (zinc finger with KRAB and SCAN domains 3)
- SCD (stearoyl-CoA desaturase)
- XTBD1 (XRN2 binding domain containing 1)
- FZD7 (frizzled class receptor 7)
- BDP1 (BDP1 general transcription factor IIIB subunit)
- NADK (NAD kinase)
- INPP5J (inositol polyphosphate-5-phosphatase J)
- ETV6 (ETS variant transcription factor 6)
- PFKFB1 (6-phosphofructo-2-kinase/fructose-2,6-biphosphatase 1)
- RNASEH2C (ribonuclease H2 subunit C)
- ELOC (elongin C)
- ADGRL1 (adhesion G protein-coupled receptor L1)
- RNF145 (ring finger protein 145)
- TOMM22 (translocase of outer mitochondrial membrane 22)
- SLC12A8 (solute carrier family 12 member 8)
- GINS4 (GINS complex subunit 4)
- COPZ1 (coat protein complex I subunit zeta 1)
- SLC2A3 (solute carrier family 2 member 3)
- RPA3 (replication protein A3)
- COX7A2 (cytochrome c oxidase subunit 7A2)
- SNX16 (sorting nexin 16)
- NDUFA3 (NADH:ubiquinone oxidoreductase subunit A3)
- BORCS5 (BLOC-1 related complex subunit 5)
- ZIC5 (Zic family zinc finger 5)
- MSMO1 (methylsterol monooxygenase 1)
- PTMA (prothymosin alpha)
- ABCF1 (ATP binding cassette subfamily F member 1)
- TSPAN31 (tetraspanin 31)
- WDR5B (WD repeat domain 5B)
- NUTF2 (nuclear transport factor 2)
- SLC26A2 (solute carrier family 26 member 2)
- POLR1D (RNA polymerase I and III subunit D)
- GRTP1 (growth hormone regulated TBC protein 1)
- LARGE2 (LARGE xylosyl- and glucuronyltransferase 2)
- DDTL (D-dopachrome tautomerase like)
- NMNAT3 (nicotinamide nucleotide adenylyltransferase 3)
- CNTRL (centriolin)
- SLC25A38 (solute carrier family 25 member 38)
- DDT (D-dopachrome tautomerase)
- BOLA2 (bolA family member 2)
- TNFAIP1 (TNF alpha induced protein 1)
- FBXO44 (F-box protein 44)
- ENDOD1 (endonuclease domain containing 1)
- ALG13 (ALG13 UDP-N-acetylglucosaminyltransferase subunit)
- HINT2 (histidine triad nucleotide binding protein 2)
- ELOB (elongin B)
- ACY1 (aminoacylase 1)
- TM7SF3 (transmembrane 7 superfamily member 3)
- DNAAF2 (dynein axonemal assembly factor 2)
- GM2A (ganglioside GM2 activator)
- PFDN4 (prefoldin subunit 4)
- COA4 (cytochrome c oxidase assembly factor 4 homolog)
- SLC41A3 (solute carrier family 41 member 3)
- TRIM32 (tripartite motif containing 32)
- PAIP2 (poly(A) binding protein interacting protein 2)
- LSM1 (LSM1 homolog, mRNA degradation associated)
- RGN (regucalcin)
- NAA20 (N-alpha-acetyltransferase 20, NatB catalytic subunit)
- UBE2L6 (ubiquitin conjugating enzyme E2 L6)
- SLC38A12 (solute carrier family 38 member 12)
- DNAJC24 (DnaJ heat shock protein family (Hsp40) member C24)
- NCS1 (neuronal calcium sensor 1)
- CSTB (cystatin B)

Link: https://pubchem.ncbi.nlm.nih.gov/compound/16220172
